Organism: Homo sapiens
Source: Harmonizome dataset Tahoe Therapeutics Tahoe 100M Perturbation Atlas
Set type: drug perturbation
Association: gene-drug perturbation associations by differential expression of gene following drug perturbation
Measurement: gene expression by RNA-seq

Increased expression (100):
HSP90B1, COL11A1, TSC22D2, PABPC1, HSP90AB1, HNRNPU, PHIP, PGAP1, DST, SRP54, CDH10, NUCKS1, FNDC3B, SNX6, FBXO11, UACA, RPS6, PTMA, ATP5F1B, POTEF, TOP2A, NPM1, CALR, ADAM9, KHDRBS1,
PUM1, PLPP1, APLP2, PGK1, RALGAPA1, ITGB1, SETD5, NCKAP1, CDH6, LAMC1, RERE, ACSL3, PRKDC, PDIA6, KMT2E, PDIA3, PRTG, MED13L, MKLN1, RAD21, MYH9, RPS12, VIM, SLC2A3, IQGAP1,
KDM3A, RPS2, SOX2, PFN1, PRRC2C, SRRM1, CHD1, PEG10, BNIP3, APP, RASAL2, G2E3, SPTBN1, STRN3, UBR5, PICALM, ERO1A, LDHA, ACTR2, CLTC, KDM5B, PDS5B, RBM27, MRPS30, CTNNB1,
GAPDH, KTN1, CALU, WSB1, SET, NFAT5, ATXN2, ZMYM2, MACF1, EIF5AL1, ENAH, MARCKS, BMPR2, YBX1, AKAP13, SIPA1L1, SMG1, POLR2B, ARL6IP1, DNAJC5, HNRNPA1, RHEB, GSK3B, EIF4G2, IPO7

Decreased expression (100):
IMMP2L, THBS1, CTNNA2, HDAC9, SEMA3D, HCN1, NPAS3, GPC3, ZEB2, SYT1, HNRNPL, SMYD3, UPP1, HS3ST5, CADM2, CSMD3, PCLO, NR2F1, ANKRD12, VGLL3, ICE1, CDYL, KCNQ5, RBMS3, HSPA5,
ANKRD33B, ZNF385D, NFIA, MYL12B, SORBS2, ACTG1, BRMS1L, NTM, HSPH1, CBX3, LRRN3, SLIT2, MACROD2, SHROOM3, SMC5, KIAA1328, RNASE7, CTNNA3, RAB7A, GIPC2, DDX1, AUTS2, TAS2R14, CMTR1, PDGFC,
CAMKMT, RASA2, ACOT7, TUBA1C, IRAK1BP1, SNAPC1, EXOC4, SERBP1, LIN28B, SLC5A3, ITFG1, RAB1B, PCNX4, ZNFX1, HMCN1, AK8, MEF2C, CYFIP1, HIVEP1, MTHFD1L, MDN1, ZNF608, COPS6, HIBCH, ACER3,
CXCL8, IREB2, GJA1, GNB1, TRPC4, DDX52, DNAH14, IKBIP, ENTREP1, POMP, FKBP3, MYO9A, PDCD5, INTS8, IFIT3, ZRANB3, ARPC1A, PRH1, FUBP3, NF1, RLIM, MCUB, SPTAN1, MROH8, WARS2

Set: Fingolimod (hydrochloride)_NCI-H661
Fingolimod (hydrochloride) perturbation in NCI-H661 cell line (Tahoe Therapeutics)
